Mmp10 KO mouse GSE7957 sample 2748
Mus musculus, Enrichr library Gene Perturbations from GEO

Study: GSE7957
Set type: genes differentially expressed after knockdown, knockout, mutation or overexpression of the named gene
Resource: http://www.ncbi.nlm.nih.gov/geo/

Up-regulated or higher (353):
Aqp4, Hdc, Mab21l3, Lrp11, Slc33a1, Csrp1, Ranbp9, Entpd3, Sgms2, Saa3, Prps1, Ptgs2, 3110073H01Rik, Gm2606, Agmo, Cited1, Cxcr4, Il6, Scd1, Sgpp1, Nptn, Ptpn12, Slc72a1, Tspyl1, Rab18,
Uprt, Gorasp2, Tob1, Rap1b, Net1, Tceal8, Creb3l1, Cfap52, Ildr1, Serpine1, Coxfa4l3, Cmtm6, Srsf10, Lin7c, Stt3b, Rin2, Cxadr, Sec23a, Golph3, AU021092, Map3k8, Bex2, Msn, Prdm1, Mphosph6,
Bsg, Melk, Trim10, Sh3bgrl, Golga7, Cldn8, Cxcl10, Mcur1, Hmgb1l, Prpf18, Lrguk, Cidea, Pih1d2, Mxi1, Cldn10, Ppid, Pip4p2, Clcn1, Pdcl, Msh6, W91776, Tmem123, Gusb, Ly86, Mtmr6,
Fam76b, Ms4a7, Atp6v1c2, 9530006C21Rik, Hif1a, Nfkbid, Serinc1, 9230114K14Rik, Ckb, Ctnnb1, Tmprss11d, LOC100047604, Tbc1d19, Echdc1, Gp2, Rchy1, Ptges, Vamp7, Psmb7, Cdhr1, Dnajb9, Gjb2, Dnah5, Ccp110, Mamld1,
Mtfr1, Chka, Bmx, Zbtb18, Serpina3g, Rnf19b, Xrcc4, Abhd3, Cd24a, Ccl3, Rarb, Mpc1, Spidr, Rbm7, Kcnmb2, Laptm4a, Csgalnact2, Lap3, Slc25a18, Retnla, Ckmt1, Mlf1, Fcho2, Prss30, AI845619,
Steap1, Mthfsl, Trf, Tmem237, Gm2223, Ppp1r3b, Vmp1, Nr0b2, Fgfr3, Gm3579, Atp6v1b1, Acsl3, Rnf128, Zdbf2, Zc3h12d, Adam10, Mmp23, Dld, Hmgn5, Spcs2, Uba3, Ctss, Pi4k2b, Gem, Tnfsf9,
Gcnt1, Samtor, Dusp14, Nipsnap3b, Clybl, Tgtp1, Cd177, Lypla1, Jpt2, Hpgds, Rapgef2, Sertad4b, Slc16a7, Cfap96, Dhx8, Il4i1b, Six1, Lrrc58, Orm1, Tc2n, Psmd10, Pigr, Wdr1, Stard4, Tspan12,
Acod1, Lox, Kpna3, Spag4, Tmt1a3, Hmgb2, Cdkn2d, Cckar, Stk3, Treml1, Mmp13, Fbxo11, Flnb, Cops2, Morc1, Thbs1, Flt3l, Enkd1, Slc13a2, Zbtb11, Eef1e1, Akr1c14, Sec24d, Abca1, AW112010,
Ccl5, Cat, Bzw1, Ntaq1, Pgm1, Ereg, Scgb1a1, Timp1, Ddx5, Zfp474, Lcp1, Nbr1, Itgb6, Cep120, Tnfrsf11b, Clxn, Rcan1, Gm5643, Ahcyl1, Tyrobp, Dmbt1, Il1b, Ptges3l, Lilrb4a, Rad21,
Mr1, Idh1, Rdh11, C1qa, Cep250, Idi1, Scd2, 5830469G19Rik, Fam107b, Atp8b1, LOC100504952, IL1F9, Sult1d1, Ift80, Snx2, Rnd3, Zfp869, Sos2, Taf9-ps, Ube2q2, Gm8203, Hmgcs1, Chmp1b, Akap12, M6pr,
Ngly1, Wsb1, Egr2, Cdh16, Lrg1, Lipo1, Scgb3a1, U90926, Gm13363, Vcam1, Tmem45b, Prkaa1, Ovol1, Fam229b, Slurp1, Erap1, Dnaaf11, Hey1, Vegfa, Rnase1, Acsl4, Lmntd1, Rel, Wfdc17, AU015263,
Mat2b, Ift70b, Stom, Mxra8, Hsd17b12, Cetn3, Ccl20, Dnah7a, Wfdc12, Slc6a14, Snx14, Steap4, Mns1, Oat, Sp3, Ppp1r36, Gpr15lg, Usp22, Sprr2d, Spdye4a, Dnaja4, Gna14, Txnip, Enpp5, Klk11,
Ncoa4-ps, C2, Cd52, Serp1, Arg2, Csf2, Lypd8l, Stard3nl, Fbxo8, Adgre1, Kctd12, Ube2e1, Ptp4a1, Calml3, Il13ra1, Socs3, E2f5, Eps8, Lbr, Rasef, Ifi211, Stk33, Sult1c1, Bpnt1, Gnptab,
Fpgt, Morn3, Muc5b, Cntln, Retn, B3galt2, Bpifb1, Ppp1cb, Srgn, Dusp6, Serping1, Klhl7, Mmp12, Spryd7, Rab13, Cep290, Alox15, Cxcl3, Serpinb2, Efr3a, Echs1, Cxcl5, Iqub, Mak, Hspa1a,
Sprr2f, Tspan13, B4galt4

Down-regulated or lower (247):
1110002L01Rik 1700007L15Rik 1700008F19Rik 1700015C15Rik 1700052K11Rik 1810019D21Rik 2610008E11Rik 2700079J08Rik 3110005L24Rik 4930518I15Rik 4930526I15Rik 6330437I11Rik 9430025N12Rik 9430051O21Rik A430108E01RIK A630072M18Rik Aaas Ackr4 Acy3 Agbl5 Agrp Ahnak2 AI195381 AI256396 AI426330
Akr1c13 Aldh2 Aldh3a1 Aldh5a1 Apba3 Arglu1 Arhgap44 Artn Bnc1 AU017263 AY036118 B4galt1 BB212172 Bicra Bnipl Btbd2 C79468 Ca2 Carm1 Ccnj Cdkn2b Cep83os Cep85 Chac1 Chia1
Clec2d Clu Cst6 Ctdnep1 Cwh43 Cxcl15 D130051D11Rik Dab2ip Dapl1 Dbndd1 Dctd Dglucy Dmrta2 Dohh Dubr Dus1l E130110O22Rik Ecm1 Eef2kmt Endog Eppk1 Evpl Fhod1 Foxq1 Fstl1
Fzd2 Gchfr Gdpd5 Gimap9 Gltp Gm10401 Gm14326 Gm14434 Gm17586 Gm17690 GM19586 Gm19710 Gm1976 GM20249 Gm7536 Gm8801 Gm9776 GM9817 Gng7 Gpc1 H2ac19 H2bc21 H3c7 H60c Hdgf
Ifi44 Il15 Irs2 Itpr3 Josd1 Jun Jup Kank2 Kbtbd3 Sco1 Klhdc8a Krt4 Krt5 Lgi4 Lipt2 Llgl2 LOC100503611 LOC100504128 Lpar6 Lppos Lrfn4 Lrrc8a Lzts2 Megf8 Mgp
Mmp11 Mmp15 Mrpl34 Mterf1a Mtrf1l Nfkbia Ninl Nkapl Nkiras2 Nos3 Ntn1 Nudt8 Padi1 Padi2 Pam Pcdhgc4 Pck2 Pde5a Pdpn Pex10 Phf13 Pigb Pitx1 Pkhd1 Pmaip1
Polr3g Pou1f1 Ppp1r3d Prickle3 Pkd1 Psca Ptgir Pttg1ip Pus7l Pmp22 Pycr3 Rbak Rev1 Rflnb Rgn Rnd2 Rnf113a2 Rnf123 Rps19bp1 Rxrb S100a4 S100g Samd1 Sdc4 Sema4b
Setd1b Sfxn3 Shfl Slc25a23 Slc35d2 Slc39a1 Smyd4 Snord104 Snx22 Sod1 Spdyaos Spen Sphk1 Spns2 Sprr2a1 Spry1 Stra6 Supt16 Taf5 Tars2 Tesk1 Thap2 Timmdc1 Tinag Tlr5
Tmem181b-ps Tmem238 Tmem250 Tmem80 Tmem87a Tmprss13 Tppp Trim65 Ttc28 Ttc38 Unc5b Upf1 Upk3bl Utp14b Vangl1 Vnn1 Wdfy2 Wnk4 Wnt4 Wnt5b Zbtb11os1 Zbtb39 Zcchc3 Zdhhc23 Zfp11
Zfp113 Zfp119b Zfp322a Zfp462 Zfp532 Zfp551 Zfp626 Zfp647 Zfp661 Zfp696 Zfp748 Zfp770 Zfp790 Zfp85 Zfp866 Zfp932 Zfp937 Zfp94 Zfp955b Zfp963 Zmym1 Zrsr2-ps1
